Betamethasone dipropionate_RKO
Homo sapiens, Harmonizome dataset Tahoe Therapeutics Tahoe 100M Perturbation Atlas

Betamethasone dipropionate perturbation in RKO cell line (Tahoe Therapeutics)

Set type: drug perturbation
Association: gene-drug perturbation associations by differential expression of gene following drug perturbation
Measurement: gene expression by RNA-seq

Increased expression (100):
- ITGB1 (integrin subunit beta 1)
- ZNF292 (zinc finger protein 292)
- NAMPT (nicotinamide phosphoribosyltransferase)
- NUP58 (nucleoporin 58)
- KMT2C (lysine methyltransferase 2C)
- CDC73 (cell division cycle 73)
- PTK2 (protein tyrosine kinase 2)
- UBR5 (ubiquitin protein ligase E3 component n-recognin 5)
- TSC22D2 (TSC22 domain family member 2)
- KMT2E (lysine methyltransferase 2E (inactive))
- ERO1A (endoplasmic reticulum oxidoreductase 1 alpha)
- WAC (WW domain containing adaptor with coiled-coil)
- KDM6A (lysine demethylase 6A)
- ADAM9 (ADAM metallopeptidase domain 9)
- ATP13A3 (ATPase 13A3)
- RBM39 (RNA binding motif protein 39)
- USP3 (ubiquitin specific peptidase 3)
- CAMTA1 (calmodulin binding transcription activator 1)
- PSME4 (proteasome activator subunit 4)
- HELZ (helicase with zinc finger)
- ABI1 (abl interactor 1)
- ADAM17 (ADAM metallopeptidase domain 17)
- FXR1 (FMR1 autosomal homolog 1)
- DHX15 (DEAH-box helicase 15)
- FNDC3B (fibronectin type III domain containing 3B)
- EPB41L2 (erythrocyte membrane protein band 4.1 like 2)
- CCNL1 (cyclin L1)
- UBR4 (ubiquitin protein ligase E3 component n-recognin 4)
- RSRC2 (arginine and serine rich coiled-coil 2)
- ZFAND3 (zinc finger AN1-type containing 3)
- RLF (RLF zinc finger)
- TPM3 (tropomyosin 3)
- IGF2BP2 (insulin like growth factor 2 mRNA binding protein 2)
- RABGEF1 (RAB guanine nucleotide exchange factor 1)
- MTMR3 (myotubularin related protein 3)
- CTNNB1 (catenin beta 1)
- RTN4 (reticulon 4)
- FAM91A1 (family with sequence similarity 91 member A1)
- TRA2A (transformer 2 alpha homolog)
- CHD1 (chromodomain helicase DNA binding protein 1)
- TNFRSF10B (TNF receptor superfamily member 10b)
- ENTPD7 (ectonucleoside triphosphate diphosphohydrolase 7)
- POLR2A (RNA polymerase II subunit A)
- ZMYM2 (zinc finger MYM-type containing 2)
- EPS8 (EGFR pathway substrate 8, signaling adaptor)
- PUM1 (pumilio RNA binding family member 1)
- PSMD14 (proteasome 26S subunit, non-ATPase 14)
- PPP2R2A (protein phosphatase 2 regulatory subunit Balpha)
- HIF1A (hypoxia inducible factor 1 subunit alpha)
- TFG (trafficking from ER to golgi regulator)
- ZNF451 (zinc finger protein 451)
- UBA6 (ubiquitin like modifier activating enzyme 6)
- TPD52 (tumor protein D52)
- PCBP2 (poly(rC) binding protein 2)
- MARCHF6 (membrane associated ring-CH-type finger 6)
- ACTR3 (actin related protein 3)
- ATP2A2 (ATPase sarcoplasmic/endoplasmic reticulum Ca2+ transporting 2)
- CDK17 (cyclin dependent kinase 17)
- MDM2 (MDM2 proto-oncogene)
- NEK7 (NIMA related kinase 7)
- BTAF1 (B-TFIID TATA-box binding protein associated factor 1)
- MATR3 (matrin 3)
- EEF1A1 (eukaryotic translation elongation factor 1 alpha 1)
- PICALM (phosphatidylinositol binding clathrin assembly protein)
- RAB18 (RAB18, member RAS oncogene family)
- RASA2 (RAS p21 protein activator 2)
- USP9X (ubiquitin specific peptidase 9 X-linked)
- PTBP2 (polypyrimidine tract binding protein 2)
- RUNX1 (RUNX family transcription factor 1)
- HSPA9 (heat shock protein family A (Hsp70) member 9)
- CNOT4 (CCR4-NOT transcription complex subunit 4)
- TFRC (transferrin receptor)
- FKBP15 (FKBP prolyl isomerase family member 15)
- LUC7L2 (LUC7 like 2, pre-mRNA splicing factor)
- CUL3 (cullin 3)
- MYH9 (myosin heavy chain 9)
- SUCO (SUN domain containing ossification factor)
- PTEN (phosphatase and tensin homolog)
- BBX (BBX high mobility group box domain containing)
- LCORL (ligand dependent nuclear receptor corepressor like)
- RPL3 (ribosomal protein L3)
- TBC1D23 (TBC1 domain family member 23)
- POTEF (POTE ankyrin domain family member F)
- CREB5 (cAMP responsive element binding protein 5)
- DENND4A (DENN domain containing 4A)
- RBM33 (RNA binding motif protein 33)
- VMP1 (vacuole membrane protein 1)
- CNOT2 (CCR4-NOT transcription complex subunit 2)
- GAPVD1 (GTPase activating protein and VPS9 domains 1)
- YME1L1 (YME1 like 1 ATPase)
- ANKRD11 (ankyrin repeat domain 11)
- BNIP3L (BCL2 interacting protein 3 like)
- HNRNPM (heterogeneous nuclear ribonucleoprotein M)
- KIF1B (kinesin family member 1B)
- CERT1 (ceramide transporter 1)
- PIAS2 (protein inhibitor of activated STAT 2)
- RNMT (RNA guanine-7 methyltransferase)
- ELP2 (elongator acetyltransferase complex subunit 2)
- ANXA5 (annexin A5)
- CCNY (cyclin Y)

Decreased expression (100):
DLC1, MT2A, SEMA3A, FRMD6, SMURF2, ZNF438, FLNB, IFI16, HMGA2, ARHGAP22, RPL12, RPS6, NAV3, LAMB3, RPLP1, TMSB10, RPL7A, TTR, RPL30, FRMD4A, RPL35A, EIF4G3, SLC38A2, CALD1, RPL19,
RPS19, RPS3, PTMA, NABP1, RPL8, RPL35, BNC2, ASAP1, RPL26, RPL7, C2CD2, RPL13A, TPM4, MAPKAP1, RPL11, PBX3, ANTXR2, SSR3, GAPDH, FTL, MTAP, NAP1L1, RACK1, ARHGEF28, ENO1,
IQCJ-SCHIP1, STAT1, RPS27A, TPT1, SERPINE1, RPS8, RPL9, RPS12, RPL31, PTPRG, PGK1, EEF1D, RPL34, RPS16, SUPT3H, TCF12, PABPC1, MMAB, PCNX4, ALCAM, RPL18, RPL37A, RPL23, RPLP2, RPLP0,
SAMD12, PHC2, MKI67, RPS29, IMMP2L, HDAC9, G0S2, RPL37, RPL36, STC1, RIGI, RPL27, UQCRB, SP100, RPS25, RPS24, CD274, SAMD4A, CAST, RPL32, SCD, ANKIB1, S100A9, EFNB2, ERC1
